# hepatitis C DOID-1883 human GSE20948 sample 598

Organism: Homo sapiens
Source: Enrichr library Disease Perturbations from GEO
Set type: genes differentially expressed in disease samples or models against controls
Resource: http://www.ncbi.nlm.nih.gov/geo/

Up-regulated or higher (298):
A1CF, AARS1, ABCB4, ACSL3, AFP, AGT, AHR, AIMP2, AJUBA, AKR1B10, ALB, ALDH1A1, AMIGO2, AMMECR1L, ANP32B, APEX1, APOB, AREG, ARL5B, ASF1A, ASGR2, ASNS, ATF3, ATF4, ATIC,
ATP1B1, ATP6V0B, BMP2, BOD1, BTBD3, BTG1, BZW1, BZW2, C19orf48P, C1QBP, C5, CA2, CARS1, CCDC86, CCL20, CCN2, CCNB1IP1, CCT6A, CDC42EP1, CDK4, CEBPB, CEBPD, CEBPG, CERS2, CFH,
CFHR1, CHAC1, CLDN1, CLIC4, CNBP, COPS3, CPB2, CTH, CXCL1, CXCL5, CXCL8, CYP1A1, DAP3, DCAF6, DDIT3, DDIT4, DDX21, DHCR24, DHX15, DNAJA3, DSP, DUSP1, DUSP6, EAF1, EEF1A1,
EEF1B2, EEF2, EIF1, EIF1B, EIF2S2, EIF3E, EIF4A1, EIF4A2, EIF4EBP1, EMG1, ENO1, EPB41L4A-AS1, EPHA2, EPRS1, ERP29, ERRFI1, FAM162A, FGA, FGB, FGG, FGL1, FLRT3, FNDC3B, FOXQ1, FSAF1,
FTH1P5, FTL, FZD5, GADD45A, GANAB, GAPDH, GARS1, GAS2L3, GAS5, GCH1, GDF15, GGCT, GJA1, GOT1, GTF2H2, GULP1, H1-0, H2AC6, H2AZ1, H2BC12, H4C3, HCAR3, HERPUD1, HMGB2, HMGN2,
HSP90B1, HSPA9, IARS1, IDH1, IFRD1, INHBE, INPP1, IRF9, JAG1, KARS1, KLF10, KLF5, KLF6, LAMB1, LCOR, LRRC8D, MAFF, MAL2, MAN1A1, MAP1LC3B, MAPK1IP1L, MARCKS, MARS1, MCL1, MCM2,
MGME1, MGST1, MMADHC, MMD, MRFAP1, MT-ATP6, MT-CO1, MT-CO2, MT-ND2, MT-ND4, MTHFD2, MTUS1, MYC, NAA50, NARS1, NCOA7, NFIL3, NFKBIZ, NMD3, NME1, NNMT, NOAZFP, NOC3L, NOP58, NPM1,
NT5C3A, NTS, NUCLEOLIN, NUP35, OAZ1, ODC1, PABPC1, PABPC3, PCK2, PCNA, PDCD10, PEG10, PFKM, PHB2, PHC2, PHGDH, PHLDA1, PLIN2, PLPP3, PPA1, PPP1R15A, PROSER2, PSAT1, PTGES3, PTP4A1,
QNG1, RAB8B, RAP1B, RBBP8, RFC4, RMI1, RND3, RPF2, RPL10A, RPL12, RPL13A, RPL13AP6, RPL22L1, RPL3, RPL32, RPL41, RPL5, RPL6, RPL8, RPL9, RPLP0, RPLP1, RPS12, RPS18, RPS2,
RPS3A, RPS4X, RPS6KA3, RPS8, RPSA, RRM2, RSL24D1, RSRC2, S100P, SAT1, SCAF8, SEPHS2, SERBP1, SERTAD2, SESN2, SHMT2, SINHCAF, SLC18B1, SLC19A3, SLC1A5, SLC25A33, SLC30A10, SLC38A1, SLC38A2, SLC3A2,
SLC43A1, SLC7A1, SLC7A11, SLC7A2, SLC7A5, SMIM15, SMIM20, SNHG1, SNHG15, SNHG32, SNHG8, SNRPA, SNRPB, SNX5, SOX9, SPRY2, STC2, STOM, TARS1, TENT5A, TERF2IP, TFRC, TIMCC, TIMM10, TIPARP,
TMEM138, TMX2, TNFRSF10B, TOMM20, TPT1, TRIB3, TRMT11, TSPAN13, TXNIP, UHRF1, USP1, WASL, WDR12, XBP1, XPOT, YARS1, YTHDF2, ZCCHC8, ZFAND2A, ZFAS1, ZNF146, ZNF281, ZWINT

Down-regulated or lower (302):
ACAT2, ACLY, ACOT7, ACOT9, ACOX3, ACTB, ACTG1, ACTN4, ACTR3, ADD1, ADI1, ADM, AHSA1, ALDOA, ANLN, ANXA2, ANXA3, ANXA5, ANXA7, AP1M2, ARHGEF18, ARL6IP1, ARPC5, ATP5MK, BAG3,
BAMBI, BANF1, C14orf119, CAP1, CAPN2, CAPNS1, CAPZB, CAVIN1, CCNB1, CCND1, CD24, CDC25B, CDC42, CDH2, CDK2AP1, CDKN3, CEBPA, CEMIP2, CFL1, CKS2, CLDN6, CLTB, CNN1, CNN2, CNN3,
COL2A1, COL5A2, CORO1C, COX6B1, COX7A2, COX8A, CSRP1, CSRP2, CTSE, CXXC5, CYP51A1, DAD1, DAG1, DBI, DBN1, DDX17, DHCR7, DKK1, DNAJA1, DNAJB1, DSTN, DYNC1I2, DYNLL1, DYNLT1, EIF3G,
EIF5, ELP1, EMP3, ENAH, ETS2, FAM171A1, FAU, FDFT1, FDPS, FHL2, FLNA, FLNB, FSTL3, FURIN, GABARAPL2, GLIPR1, GLRX, GNAS, GNB1, GPX1, GPX3, GPX4, GSDME, GSTP1, GTF2IP1,
H3P6, HACD2, HDGF, HMGCS1, HNRNPK, HSD17B11, HSP90AA1, HSPA1A, HSPA1B, HSPA2, HSPA8, HSPB1, HSPE1, HSPH1, ID1, ID2, ID3, IDI1, IFT25, IL32, ILK, IMP3, ITGAV, JAK1, JPT1,
KDM2A, KPNA2, KRT18, KRT8, LAMA5, LAMC1, LASP1, LDHA, LGALS3, LIN28B, LOC100505584, LOC100505937, LOC100507507, LOC645166, LOXL4, LRRC8A, LSM7, MAEA, MAP4K4, MAP7D1, MGST3, MICAL2, MIR1244-3, MLLT11, MRPL51,
MSMO1, MT-ND3, MT1E, MT1F, MT1H, MT1HL1, MT1X, MT2A, MTCH1, MTTP, MYADM, MYH9, MYL12A, MYL6, MYL9, NCF2, NDUFS5, NDUFV2, NEDD8, NES, NINJ1, NMB, NPPB, NR2F6, NXN,
OAT, OLFML3, OPN3, ORMDL2, OST4, PALLD, PDLIM1, PEA15, PEDS1-UBE2V1, PFDN5, PFKFB3, PFN1, PGAM1, PKM, PLIN3, PLS3, POLR2J, PPIB, PPL, PPP1CC, PRAG1, PRDX1, PRSS23, PSAP, PSMA1,
PSMA6, PSMB3, PSMB6, PSMC1, PSMD3, PTMA, PTMAP5, PTTG1, PTTG1IP, RAB31, RAB34, RABAC1, RAI14, RBX1, RFK, RHOA, RHOC, RHOD, RNPS1, RPL22, RPL23A, RPL35, RPL36AL, RPL4, RPL7A,
RPS15, RPS26, RPS29, RPS7, RRAS, RTL8C, RTN4, SACK1D, SDC4, SELENOM, SELENOS, SELENOW, SEM1, SGK1, SH3BGRL3, SKP1, SLBP, SLC40A1, SMAD7, SMS, SNAPIN, SNRPD2, SNRPG, SNX3, SNX7,
SOD1, SRP14, SRXN1, SSR2, ST13, TAGLN, TAGLN2, TALDO1, TAX1BP3, TCAF1, TGFBI, TIMP4, TM2D2, TMBIM1, TMBIM6, TMEM14A, TMEM50A, TMEM97, TMSB10, TMSB4X, TPM1, TPM4, TRAM1, TUBA1A, TUBA1B,
TUBA1C, TUBB, TUBB2A, TUBB3, TUBB4B, TUBB6, TXNDC5, TXNRD1, UACA, UBA52, UBC, UBD, UBE2C, UCA1, UFD1, UQCRFS1, VAMP3, VCL, VCP, VIL1, VIM, VTN, WDR1, WFS1, XPR1,
YWHAZ, ZYX

Study: GSE20948
